# BRD-K77547509_3-cyclohexyl-6-{4-[3-(trifluoromethyl)phenyl]piperazin-1-yl}pyrimidine-2,4(1H,3H)-dione_HEPG2_6.0_h_10.0_um

Organism: Homo sapiens
Source: Harmonizome dataset LINCS L1000 CMAP Signatures of Differentially Expressed Genes for Small Molecules
Set type: small molecule perturbation
Association: gene-small molecule associations by differential expression of gene following small molecule perturbation
Measurement: gene expression by L1000 assay

Increased expression (76):
1060P11.3 AKR1C1 AKR1C2 ARG1 ARPP19 ATF3 ATP1B1 CA4 CCND2 CD36 CD52 CD59 CDC42 CEACAM7 CLDN3 CLDN5 CPE CXCL14 DLC1 EMP1 ENO1 ESRP1 FHL1 GATA2 GJA1
GLUL GULP1 GYPC HEY1 HMGCS1 HTRA1 ID2 ID4 IDI1 IGF1R KLF10 KLF6 KRT5 KRT6B LCN2 MAP7 MIR22HG MS4A12 NPTX2 NRIP1 OSBPL1A PCIF1 PCK1 PELI1 PLEKHF2
PRG2 PRKAR2B PRR7 RAB11FIP1 RGCC RNF11 S100A10 S100A8 SFN SGCB SGK1 SLC26A3 SLC27A2 SPARCL1 SPON1 STK17B STX3 TIMP3 TRA2B TUBA1A TUBB2A TXNIP UGCG VAMP3 XIST
ZBTB16

Decreased expression (105):
- ABCA1 (ATP binding cassette subfamily A member 1)
- AKAP11 (A-kinase anchoring protein 11)
- ANKRD17 (ankyrin repeat domain 17)
- ANKRD36B (ankyrin repeat domain 36B)
- APPBP2 (amyloid beta precursor protein binding protein 2)
- ASPM (assembly factor for spindle microtubules)
- ATR (ATR checkpoint kinase)
- ATXN1 (ataxin 1)
- BAZ1A (bromodomain adjacent to zinc finger domain 1A)
- BRCA1 (BRCA1 DNA repair associated)
- C1S (complement C1s)
- C2CD2 (C2 calcium dependent domain containing 2)
- CCNF (cyclin F)
- CDK12 (cyclin dependent kinase 12)
- CDK19 (cyclin dependent kinase 19)
- CEMIP2 (cell migration inducing hyaluronidase 2)
- CHD9 (chromodomain helicase DNA binding protein 9)
- CHST2 (carbohydrate sulfotransferase 2)
- CSTF3 (cleavage stimulation factor subunit 3)
- CXCL1 (C-X-C motif chemokine ligand 1)
- DHRS2 (dehydrogenase/reductase 2)
- DIXDC1 (DIX domain containing 1)
- DKK1 (dickkopf Wnt signaling pathway inhibitor 1)
- DPP8 (dipeptidyl peptidase 8)
- DST (dystonin)
- EDRF1 (erythroid differentiation regulatory factor 1)
- FBXW2 (F-box and WD repeat domain containing 2)
- FNBP1 (formin binding protein 1)
- FNDC3B (fibronectin type III domain containing 3B)
- GATM (glycine amidinotransferase)
- GLS (glutaminase)
- GOLGA8A (golgin A8 family member A)
- GSAP (gamma-secretase activating protein)
- GSTA4 (glutathione S-transferase alpha 4)
- GTF2H1 (general transcription factor IIH subunit 1)
- HOXC10 (homeobox C10)
- INTS6 (integrator complex subunit 6)
- JADE1 (jade family PHD finger 1)
- KIF14 (kinesin family member 14)
- KMT5B (lysine methyltransferase 5B)
- KRT7 (keratin 7)
- KYNU (kynureninase)
- LAMB3 (laminin subunit beta 3)
- LIMCH1 (LIM and calponin homology domains 1)
- LINC00342 (long independently transcribed non-coding RNA 342)
- LOC100272216
- MACF1 (microtubule actin crosslinking factor 1)
- MBNL2 (muscleblind like splicing regulator 2)
- MED13 (mediator complex subunit 13)
- MET (MET proto-oncogene, receptor tyrosine kinase)
- MSANTD2 (Myb/SANT DNA binding domain containing 2)
- MTDH (metadherin)
- N4BP2L2 (NEDD4 binding protein 2 like 2)
- NMT1 (N-myristoyltransferase 1)
- NT5E (5'-nucleotidase ecto)
- NUP62 (nucleoporin 62)
- OSMR (oncostatin M receptor)
- PDLIM5 (PDZ and LIM domain 5)
- PDS5A (PDS5 cohesin associated factor A)
- PHIP (PHIP subunit of CUL4-Ring ligase complex)
- PLAC8 (placenta associated 8)
- PLEKHA5 (pleckstrin homology domain containing A5)
- PLS1 (plastin 1)
- PLS3 (plastin 3)
- PMS1 (PMS1 homolog 1, mismatch repair system component)
- PNISR (PNN interacting serine and arginine rich protein)
- POLG2 (DNA polymerase gamma 2, accessory subunit)
- PPFIBP2 (PPFIB scaffold protein 2)
- PRKCA (protein kinase C alpha)
- PRKCB (protein kinase C beta)
- PRPF4 (pre-mRNA splicing tri-snRNP complex factor PRPF4)
- PSPC1 (paraspeckle component 1)
- PTPN2 (protein tyrosine phosphatase non-receptor type 2)
- RAB3GAP2 (RAB3 GTPase activating non-catalytic protein subunit 2)
- RABGAP1 (RAB GTPase activating protein 1)
- RALGAPB (Ral GTPase activating protein non-catalytic subunit beta)
- RPL31 (ribosomal protein L31)
- RXYLT1 (ribitol xylosyltransferase 1)
- SENP6 (SUMO specific peptidase 6)
- SERPINB9 (serpin family B member 9)
- SETX (senataxin)
- SLF2 (SMC5/6 complex localization factor 2)
- SON (SON DNA and RNA binding protein)
- SPG11 (SPG11 vesicle trafficking associated, spatacsin)
- SRC (SRC proto-oncogene, non-receptor tyrosine kinase)
- STX1A (syntaxin 1A)
- SUPT20H (SPT20 homolog, SAGA complex component)
- TASOR (transcription activation suppressor)
- TBC1D31 (TBC1 domain family member 31)
- TGM2 (transglutaminase 2)
- TIA1 (TIA1 cytotoxic granule associated RNA binding protein)
- TIMM9 (translocase of inner mitochondrial membrane 9)
- TLCD3A (TLC domain containing 3A)
- TNS3 (tensin 3)
- TSEN2 (tRNA splicing endonuclease subunit 2)
- TTC28 (tetratricopeptide repeat domain 28)
- UBE3C (ubiquitin protein ligase E3C)
- VPS13B (vacuolar protein sorting 13 homolog B)
- ZC3H13 (zinc finger CCCH-type containing 13)
- ZMIZ1 (zinc finger MIZ-type containing 1)
- ZMYM2 (zinc finger MYM-type containing 2)
- ZMYM4 (zinc finger MYM-type containing 4)
- ZNF146 (zinc finger protein 146)
- ZNF451 (zinc finger protein 451)
- ZNF638 (zinc finger protein 638)
